CD226
Homo sapiens, Harmonizome dataset LINCS L1000 CMAP CRISPR Knockout Consensus Signatures

CD226 molecule. This gene encodes a glycoprotein expressed on the surface of NK cells, platelets, monocytes and a subset of T cells. It is a member of the Ig-superfamily containing 2 Ig-like domains of the V-set. The protein mediates cellular adhesion of platelets and megakaryocytic cells to vascular endothelial cells. The protein also plays a role in megakaryocytic cell maturation. Alternative splicing results in multiple transcript variants. [provided by RefSeq, Jan 2015] (NCBI Entrez Gene Database, 10666)

Link: https://ncbi.nlm.nih.gov/gene/10666
Set type: gene perturbation
Association: gene-gene associations by differential expression of gene A following perturbation of gene B
Measurement: gene expression by L1000 assay

Increased expression (250):
RPS4Y1 FGFR3 IGFBP5 PLK1 OLFM4 COPS7A XPO7 SSBP2 PLN KDM5D DCXR MYH11 CXCL14 RPA3 GSTA1 OLFM1 SLC37A4 PBX1 PDLIM3 SPARC ITGAE ALDOC FABP1 RGS5 CDC42EP3
NFATC3 SPRED2 NUSAP1 HYOU1 FASN KIF20A HMGN2 DNASE1L3 NQO2 CTSK CCNF ACAT2 CXCL12 EIF1AY FXYD6 CEP15 THYN1 PRKD3 ZBTB18 HMGB1 PLAT MYBL1 GNAS TRMT5 BIRC5
BEX1 CADPS2 SELENOP DPYSL3 TMT1A CLCA1 CD302 SLC5A6 TFDP1 PRDX2 CYP4F3 NEBL TAF9B LMO3 TPX2 LDB2 ANXA6 DCPS SPAG5 OIP5 SLC47A1 TNC HOXA5 SPC25 SLC2A4RG
TEX30 CSE1L DEFA5 SEPHS1 AKR7A2 ACTG2 NUCKS1 HNRNPA3 CENPX C7 C1orf115 FOXM1 GGH SRSF7 HADHA DLGAP5 MGP CPVL PRIM1 TNS1 SLC3A1 NES SIVA1 ANP32E ALDH6A1
CRIP2 LANCL1 ACE2 AURKA BCL2 MDC1 ENO2 CDCA3 PCLO NANOG RANBP1 HOPX LEPR PRMT2 NR2F2 RNASEH2A PCK1 HDAC6 BCHE PAH ALDOB PTPRZ1 H2AX IDH2 FBXO5
EFHD1 ID1 CD200 NRN1 IDO1 PLPBP COX7B DTWD1 RFNG OGFOD3 ATP5MC2 NUDT21 LAGE3 DUT POLE2 SRPRA NUP85 TMSB15A CETN2 IL13RA2 TAF15 SLC15A2 NEMP1 AURKB PDZK1
PITPNC1 FBXO21 ICMT NSD2 MAP2K6 SPRY2 PTTG1 THY1 FAM234B GSTT1 TROAP CYP4A11 HMGN5 PPA2 CCNA2 EDNRB NEIL3 SMTN GINS2 ISOC1 MCM5 CNN1 FABP7 FBP1 PCSK1
CHKB GSTO1 HPF1 SDC1 CUTC SNRPA ATP11B ADGRF5 CDCA4 GTSE1 ECI2 PCYOX1L PIMREG ALDH1A2 BCL11A FAM162A PPP3CB TRAPPC4 ERLIN2 LSM6 PPP2R5C TMEM38B DDX3Y SF3A3 COL4A3
LMNB1 NDUFB6 CBR4 RUVBL1 AKR1C3 SV2A ANP32A PAN2 NTS SCGB1A1 LRP2 TMEM106C POP5 RUFY3 DIAPH2 PSMD4 PHC1 HEY1 SETD6 SLC17A3 SERPINF2 TBC1D16 FHL1 ATRAID EPHB2
ZDHHC6 RAB20 CD96 NDRG2 SNX7 HMGB3 RBM8A NUP37 DHFR DDHD2 SNRPG ENPEP DHODH AMZ2 ADCY2 ELOVL6 B3GNT1 PRKDC JUND CEP43 SALL2 MRPL58 GLO1 INSIG1 EGLN3

Decreased expression (250):
CHAC1, HSPA1A, KLK10, KRT14, HMOX1, CDKN1A, IFI27, MBOAT7, CXCL8, S100P, KLK11, SERPINB2, DHRS2, IFIT3, MVP, RELB, KLK6, TM4SF1, CD55, TNFSF10, MYRF, KRT7, SLPI, BIK, DSP,
LCN2, TPD52L1, CRYAB, XIC, TEX10, EMP1, EGR1, PPP1R15A, SERPINB1, GAB2, SOD2, ATF3, GPRC5A, LAMB3, PLK2, STC2, SAT1, TIPARP, IRS2, CFB, TNFRSF10B, HSPA6, INAVA, NUPR1, GCNT3,
KRT17, ISG20, RBM47, KLK5, JUNB, PSAP, GABRP, FN1, TSPO, HSPA2, ASNS, HSPB1, KLK8, FADS3, MYC, F2RL1, CA12, IL1RN, ZMAT3, DUSP4, ASS1, MYO6, SLC31A2, POLDIP2, PERP,
FABP5, CHST15, GADD45A, DNAJB2, NID2, SPP1, EFNA1, CXCL10, SAMD9, KLHL24, NFKBIA, ANXA1, PARP12, PLIN3, SCEL, ZKSCAN1, RRAGC, TGFA, IER5, DUSP10, CXCL11, TARS1, COG7, VGLL4, TMBIM1,
MT1X, GPX1, SPRR2B, ELF3, SLC7A11, IFIH1, TCTA, MT2A, OPTN, HS2ST1, TRIM22, CD37, MX1, SIK1, RAB9A, SPRR3, LRRC8D, TNFSF9, ALDH3B1, TNIP1, EVI2A, LIF, IL32, TYMP, OAS3,
ZBED2, CEMIP, FOSL2, DDIT3, P4HA2, WASHC4, EPS8L1, PRSS21, KLK7, S100A14, PMAIP1, PSEN1, LIMK2, TNFSF4, COL11A1, PPL, CA2, GBP2, NAMPT, SFRP4, RTCA, ATP6V0E1, FOXO1, TICAM1, SQSTM1,
GRN, AMDHD2, ZNF91, SLC38A1, MT1G, PLK3, TRIM29, SLC12A8, BMP4, EGR3, NPC1, SLC12A2, MT1H, ETHE1, OXSR1, SLC18A1, H2BC12, VAMP8, MFAP5, IFITM3, CCN3, MAP1LC3B, SCG5, IL1R2, C3,
DRAM1, CLTB, BTG2, LIMS1, INPP1, F13A1, ARHGEF3, S100A11, JUP, MUC5B, RIOK3, KDELR3, CLDN7, DUSP1, GLRX, SMAD3, LOXL1, INPP4B, RUNX1, SPATS2L, ZNF430, SP100, ISG15, KLF6, NT5E,
MID1IP1, AKR1B1, NEAT1, AIM2, LAMC2, HTATIP2, MT1HL1, RTP4, ABHD4, CAPN1, CRCT1, ELF1, MET, SLC2A6, RNASET2, ADAMTS1, HPSE, KLHL21, INHBA, WWC1, CD14, YBX3, AKAP9, ECM1, TBC1D2,
MMP7, RHCG, ANXA3, SERPINH1, VPS4B, TACSTD2, SLC3A2, EGR2, PRSS8, IGF2R, MAFF, KRT6B, CFD, SOX4, OASL, TNFRSF12A, GDE1, BSG, NFIL3, JAG1, CSTB, HSPH1, PDZK1IP1, ICAM1, H2AC6
